Organism: Homo sapiens
Source: CM4AI KOLF21J CRISPRi Gene Perturbation Atlas, Harmonizome

Up-regulated genes (211):
ABCA6 ACR ACTG1 ADAMTS6 ADAP1 AGAP3 AKAP17A ALDH3B2 ANTXRL APOA2 APP ARRDC1 ASDURF BAK1 BCO1 BHLHA15 BOD1L2 BRDT BSPH1 BTN1A1 C1GALT1 C5AR2 C8orf74 CALU CAMP
CCDC152 CD14 CD226 CD48 CDH18 CDHR5 CEBPE CER1 CFAP99 CFHR4 CGB7 CHI3L2 CHRNB4 CIDEA CIMIP3 CIMIP6 CLNK COL22A1 COPB2 COPZ2 CPXCR1 CRYGA CTSF CX3CR1 CYP2D6
DEFB131B DMRTA2 DUSP8 DUXB DYNLRB2 EBI3 EFCAB11 EFEMP2 EIF3F EMCN EOMES ERAP2 FAM131C FETUB FGF7 FIBCD1 FOXG1 GALNT15 GALP GATA1 GBP4 GCM2 GLTP GLYAT GOLGA8T
GPR146 GPR37L1 GPR50 GPR75 GPRC5A GPX5 GSC2 GZMM H3C15 HBG2 HKDC1 HMCN2 HMGCLL1 HSPB2 HTR4 HUS1B IER5L IL1B INSIG1 IRGM ITGAX KDELR2 KIAA1755 KRT17 KRT80
LAPTM5 LDB2 LGALS2 LHX2 MAG MAJIN MAML3 MCFD2 MORF4L2 MRLN MT1A MYH6 MYL4 MYO1A MYO7B NCR3 NFILZ NHLRC4 NKAPL NKX6-2 NR1H3 NTM OPN1MW OTUD6A P2RY13
PCDHGA2 PDF PDIA2 PFN4 PITX2 PKNOX2 PLAAT2 PMM2 PMP2 POTEI PRKN PROM1 PRPH2 PTGFR PURG RAB41 RAB44 RASGEF1A RASSF6 REG1A RGCC RGPD4 RGSL1 RHCG RIPK1
RPS16 RSPO1 RTRAF SCN2B SERPINA5 SKOR2 SLC22A14 SLC22A17 SLC25A52 SLC4A1 SLC6A20 SLFN11 SMG9 SND1 SNX31 SOX5 SP100 SPATA3 SPDYE9 SPI1 SPINK1 SPINK13 SS18 TAS2R8 TBC1D3L
TBPL2 TCP11X2 TDO2 TECTB TGM6 THBS4 THRA TMCO2 TMEM151A TMEM89 TMPRSS6 TPH1 TRIM50 TRIM67 TRMT1 TRPC7 TSGA13 TSPAN1 TSPAN19 TSPAN8 TVP23C UAP1 UBAP1L UBFD1 UGT1A6
USP26 UTRN VPREB3 WFDC5 WNT16 WNT8A YIPF5 ZGPAT ZMAT2 ZNF512 ZNF550

Silenced gene: UNC50
